# pimozide

Organism: Homo sapiens
Source: DSigDB
Evidence: expression signature from Connectivity Map microarrays

Down in HL60 cells (17):
ZNF395, NUP98, ADM, BNIP3, BNIP3L, NCF1B, NDRG1, NCF1C, P4HA1, NCF1, TCF7L2, KDM3A, RGS1, PLIN2, TMEM45A, TBC1D30, RGS13

Up in HL60 cells (2):
IL24, PDGFA

Up in MCF7 cells (91):
- HMGCS1 (3-hydroxy-3-methylglutaryl-CoA synthase 1)
- GADD45B (growth arrest and DNA damage inducible beta)
- OASL (2'-5'-oligoadenylate synthetase like)
- CEBPB (CCAAT enhancer binding protein beta)
- IFIT1 (interferon induced protein with tetratricopeptide repeats 1)
- DDIT4 (DNA damage inducible transcript 4)
- ATF3 (activating transcription factor 3)
- SERPINA3 (serpin family A member 3)
- TSC22D3 (TSC22 domain family member 3)
- RIGI (RNA sensor RIG-I)
- LPIN1 (lipin 1)
- PPP1R15A (protein phosphatase 1 regulatory subunit 15A)
- MT1H (metallothionein 1H)
- TRIB3 (tribbles pseudokinase 3)
- IRF1 (interferon regulatory factor 1)
- H3C6 (H3 clustered histone 6)
- ZFP36 (ZFP36 zinc finger CCCH-type)
- H3C12 (H3 clustered histone 12)
- NR4A1 (nuclear receptor subfamily 4 group A member 1)
- CD55 (CD55 molecule (Cromer blood group))
- KLHL24 (kelch like family member 24)
- DUSP1 (dual specificity phosphatase 1)
- MAFF (MAF bZIP transcription factor F)
- MT1X (metallothionein 1X)
- VEGFA (vascular endothelial growth factor A)
- DDIT3 (DNA damage inducible transcript 3)
- BHLHE40 (basic helix-loop-helix family member e40)
- EGR1 (early growth response 1)
- ISG20 (interferon stimulated exonuclease gene 20)
- DUSP4 (dual specificity phosphatase 4)
- HSD17B7 (hydroxysteroid 17-beta dehydrogenase 7)
- GPR87 (G protein-coupled receptor 87)
- NUAK2 (NUAK family kinase 2)
- INSIG1 (insulin induced gene 1)
- GTPBP2 (GTP binding protein 2)
- ICAM1 (intercellular adhesion molecule 1)
- NFIL3 (nuclear factor, interleukin 3 regulated)
- H3C3 (H3 clustered histone 3)
- GADD45A (growth arrest and DNA damage inducible alpha)
- GDF15 (growth differentiation factor 15)
- H3C1 (H3 clustered histone 1)
- IFIT2 (interferon induced protein with tetratricopeptide repeats 2)
- TRIB1 (tribbles pseudokinase 1)
- SQLE (squalene epoxidase)
- ZNF165 (zinc finger protein 165)
- TNFRSF10B (TNF receptor superfamily member 10b)
- IER2 (immediate early response 2)
- EFNA1 (ephrin A1)
- CCNG2 (cyclin G2)
- PNRC1 (proline rich nuclear receptor coactivator 1)
- JUNB (JunB proto-oncogene, AP-1 transcription factor subunit)
- H3C2 (H3 clustered histone 2)
- CHAC1 (ChaC glutathione specific gamma-glutamylcyclotransferase 1)
- DNAJB9 (DnaJ heat shock protein family (Hsp40) member B9)
- FOS (Fos proto-oncogene, AP-1 transcription factor subunit)
- H2AC7 (H2A clustered histone 7)
- SNHG17 (small nucleolar RNA host gene 17)
- DUSP10 (dual specificity phosphatase 10)
- H3C8 (H3 clustered histone 8)
- H3C10 (H3 clustered histone 10)
- H3C4 (H3 clustered histone 4)
- JUN (Jun proto-oncogene, AP-1 transcription factor subunit)
- TRIM2 (tripartite motif containing 2)
- H3C7 (H3 clustered histone 7)
- EGR3 (early growth response 3)
- NFKBIA (NFKB inhibitor alpha)
- RCAN1 (regulator of calcineurin 1)
- HERPUD1 (homocysteine inducible ER protein with ubiquitin like domain 1)
- ETS2 (ETS proto-oncogene 2, transcription factor)
- PMAIP1 (phorbol-12-myristate-13-acetate-induced protein 1)
- SLC7A11 (solute carrier family 7 member 11)
- HMOX1 (heme oxygenase 1)
- AREG (amphiregulin)
- DLX2 (distal-less homeobox 2)
- H2BC21 (H2B clustered histone 21)
- KLF6 (KLF transcription factor 6)
- GEM (GTP binding protein overexpressed in skeletal muscle)
- TNFAIP3 (TNF alpha induced protein 3)
- NUPR1 (nuclear protein 1, transcriptional regulator)
- SLC30A1 (solute carrier family 30 member 1)
- HMGCR (3-hydroxy-3-methylglutaryl-CoA reductase)
- TXNIP (thioredoxin interacting protein)
- LDLR (low density lipoprotein receptor)
- KLF10 (KLF transcription factor 10)
- RND1 (Rho family GTPase 1)
- AKIP1 (A-kinase interacting protein 1)
- NR4A2 (nuclear receptor subfamily 4 group A member 2)
- SAT1 (spermidine/spermine N1-acetyltransferase 1)
- FOXO3 (forkhead box O3)
- PHLDA1 (pleckstrin homology like domain family A member 1)
- H3C11 (H3 clustered histone 11)

Up in PC3 cells (15):
- ATF3 (activating transcription factor 3)
- CXCL2 (C-X-C motif chemokine ligand 2)
- DDIT4 (DNA damage inducible transcript 4)
- DNAJB9 (DnaJ heat shock protein family (Hsp40) member B9)
- GATA3 (GATA binding protein 3)
- HERC5 (HECT and RLD domain containing E3 ubiquitin protein ligase 5)
- HERPUD1 (homocysteine inducible ER protein with ubiquitin like domain 1)
- HMGCS1 (3-hydroxy-3-methylglutaryl-CoA synthase 1)
- IFI44 (interferon induced protein 44)
- IFIT1 (interferon induced protein with tetratricopeptide repeats 1)
- IFIT2 (interferon induced protein with tetratricopeptide repeats 2)
- IFIT3 (interferon induced protein with tetratricopeptide repeats 3)
- IRF9 (interferon regulatory factor 9)
- OASL (2'-5'-oligoadenylate synthetase like)
- PMAIP1 (phorbol-12-myristate-13-acetate-induced protein 1)
